Organism: Homo sapiens
Source: Harmonizome dataset LINCS L1000 CMAP Chemical Perturbation Consensus Signatures
Set type: small molecule perturbation
Association: gene-small molecule associations by differential expression of gene following small molecule perturbation
Measurement: gene expression by L1000 assay

Increased expression (305):
ABHD8, CHPF, DRG2, GRIN1, IRF2BP1, SIGLEC5, FOXRED2, SLC66A2, PTCRA, SH3GLB2, HGH1, CLPB, WDR41, SOX21, DPM2, RAB11B, RFX2, ST7L, MAP3K10, ONECUT2, GAMT, FGF22, HOXA6, RAB3IL1, GNRH2,
SLC2A8, GTF3A, FKBP8, SSNA1, UROS, NCAPH2, GPAA1, KLHDC3, HES2, CACFD1, RHOD, PROC, CNN2, ARFRP1, CDCA3, ASGR2, ALS2CL, KCNS1, SLC17A4, GLRA2, BSG, MYT1L, KPTN, ARPC4, HACL2,
ALDH3A2, SLITRK5, GTF3C4, GGCX, PKD2L1, DBP, PIAS2, SERPINF2, SERPINC1, CNPY3, CBX2, MCC, PKMYT1, GAS2, NKX2-8, PTGES, CLIC3, LIN7A, SMYD5, SNCA, SPOUT1, USP5, CHST15, GPR32, PYY2,
CREB3L1, HPD, HOXA3, FST, ACOT8, SCAMP2, METTL16, PSORS1C2, GET3, GPR135, URM1, NUDT3, XRCC3, DOLPP1, APOC2, MRPL28, OASL, AGPAT3, SLC25A15, ANAPC15, GJD2, BTBD2, EPAS1, HR, SPIDR,
CYP27A1, PI3, CCDC88C, VTN, HS6ST1, ONECUT1, ERI3, ZBTB32, SLC68A1, NSMF, YJU2, CENPB, PTGES2, DDN, FGF21, C5, TEF, SERPINA4, DOCK5, ALG12, MBD3, AP5S1, TMEM259, MBNL3, AHSG,
MEGF9, HIRIP3, PDGFA, ATP1A3, UQCRC1, HP1BP3, OTUD7B, ZBTB7B, NEUROG1, ADGRE3, EXOSC5, DLEU1, BST2, RBFOX1, TNP1, UGGT1, NPAS1, PPP6C, TMEM209, SZRD1, RARG, GDF2, IDUA, NUAK1, RWDD2B,
ANAPC2, PRAMEF11, PLA2G10, KCMF1, PLAAT2, RSPH6A, COLQ, STX10, A1CF, SIL1, PTPA, ASGR1, KRT5, THY1, HOXC8, FPGS, AP3S1, GPX1, SLC6A9, HOXA7, LST1, LILRB1, LILRA4, FZR1, PLG,
TAGLN, APOC3, BRSK2, MRPL2, GREB1L, ZFPL1, RNF220, ZFTRAF1, TRMT61A, MBL1P, NDST3, ALDH3A1, APOBEC2, CCN5, HACD3, C4BPB, PTMS, PCYT2, CCL25, TRABD, BBLN, AGXT, GPR176, DCUN1D4, PMS2P5,
FOXL1, ART4, COX16, PCIF1, APOA2, NCLN, IKZF4, NUP155, PACS2, CTSD, PIN1P1, PLEK2, PPDPF, KNG1, CA5BP1, ITPK1, AMBP, C2orf72, MCAT, BTNL8, GPX4, RNF208, CALM3, LILRB3, TYMP,
OXCT2, PRDM8, ZNF358, LRP3, LMF2, MAPRE3, RAB33B, MAT1A, COL5A1, RPIA, FAM53B, FNDC8, ANG, RXRA, TOLLIP, SNN, PRKCG, PRMT1, GMPPA, SDC1, HSD17B6, PAH, XAB2, PITX3, AGPAT2,
BSPRY, FLRT2, PRKACA, CUX2, SGF29, SOCS2, FNDC4, COPE, SURF1, CNOT3, MAP3K19, CFHR4, RHBDD3, ASMT, GMDS, AIF1, FSTL3, KSR1, ENTPD5, GSK3A, GFOD1, MAPK8IP2, PTPN21, BAIAP2, PFKL,
PACS1, IZUMO4, TTC27, CSTA, GRIK5, PREPL, GFER, WNT8B, MMP17, CENPA, ABO, CD1D, TBC1D22A, RAB40C, LMX1B, CEND1, INSL3, MAZ, GRK6, CENPO, PPP2R1A, MIR600HG, SURF2, CLCN1, C1orf159,
CDKN2B, SKA1, NEUROD6, PRR7, MISP

Decreased expression (212):
PUM1, EZH2, LGR5, BTN2A1, FGFR1, HIBCH, SPG7, MCM2, MED1, MMP16, DYRK2, FNBP4, JUN, SRPK1, LONP2, DUSP14, ANKS1A, IGF2R, MAPK9, PSMD11, BTN2A2, AHCYL1, KAT6A, HELZ, AVL9,
NUP205, GALNT11, GEM, STX18, NLRP1, MBTPS1, PNMA8A, WDR59, TUT4, RCOR1, SNTB2, PHKB, MFN1, ATP1B1, SLC16A4, ECI2, NCOA6, CYLC1, ESYT1, BCAN, LRP5L, GNL2, STK17A, TNC, TASOR2,
RNF114, ETV5, KIF2A, WDR45B, ICMT, YEATS2, ENAH, SMARCC2, SFSWAP, SYNRG, IGFBP5, PROM1, NDUFB2, TTC21B, FNDC3B, NXF2, CTSL, DYNC1LI2, MYLIP, SLC25A5, CCT2, RPAP3, DENND4C, CHERP, CD46,
ZNF280A, ATXN2, SLC35B1, MBD4, ANKRD55, ZNF274, RNF4, GLYR1, SOX17, ZNF280B, DGKG, ADAMTS9, BRD7, NFS1, NT5E, ZNF426, CPEB1, DHX40, MFSD1, SKAP1, ZNF12, MSL3, JAK1, GDF15, MSX1,
ITK, KIR2DL4, CCL13, KHDC4, ARHGEF6, LRP8, EIF6, NELFA, MLXIP, SLC25A36, STX3, GPR171, ANKRD17, PRAME, NPEPPS, NPHP4, GSDMB, EIF4A2, AIFM1, FBXL5, SLC22A5, COPB2, FBXW4P1, HNRNPA1, PHC1,
NOLC1, BMS1, ST8SIA1, ERCC3, GRIA2, COQ9, TCF12, PCDH17, LRCH3, TMEM43, METTL9, LIMA1, TMEM255A, GGNBP2, TNPO3, C2CD3, RASA2, ASPH, TCERG1, TRIM44, STX16, BBS9, MYCBP2, EDN3, MED23,
TJP1, SLC35A1, ZSWIM8, MMP26, PTPRC, THOC2, CDK20, DLG1, DRC9, ACAP2, USO1, NPAS3, SLC25A24, STC1, NIPSNAP2, NAIP, CDK13, ARHGEF2, RPS19, MAGEF1, ADAMTS6, POLR1HASP, SPP1, TMEM120B, JMJD1C,
TMEM131, SNX1, RBMS1, RSRC2, VPS35, SEMA4D, LRRFIP1, FGF9, TSPOAP1, ZNF767P, ZDHHC11, NASP, TOB1, YIPF6, RASA4, FNBP1L, RPS6KA5, BUB1B, ACAD8, TRPS1, PGRMC1, HEY2, PTPN12, PLAGL1, ACVR1,
CWC25, FAM131A, CHRDL1, NUP107, HARS2, LPAR2, S100B, USP10, RND3, KDM7A, ATXN7, SFRP1

Gene list: BRD-K12469242
